Organism: Mus musculus
Source: Enrichr library RNAseq Automatic GEO Signatures Mouse
Set type: genes differentially expressed between conditions of a GEO RNA-seq study

Up-regulated or higher (250):
Cyp39a1, Dppa3, Gimd1, 1110059E24Rik, Ppp4r3b, Panx1, Tmem260, Xpo1, Rsrc2, Hs3st5, Gm7324, Zfp784, Egr1, Wdr33, Akr1c21, Zfp740, Marchf8, B3galnt2, Trib1, Gm13237, Slc6a6, Sh3bgrl2, Hc, Gm12978, Bnc1,
Slc11a2, Pex26, Mex3b, Fbxw13, Zfp1007, Zdhhc5, Gm45140, Sorcs3, Zfp738, Stk36, Smim30, Epha7, Dnajc28, Gcm2, Mb21d2, Cga, Tmem164, Tardbp, Sms, Nipal1, Gm38697, Dcbld2, Hspa9, Adss1, Kcnk13,
Paip2b, Pcdh19, Ndst2, Slc25a15, 5730409E04Rik, Gm10778, Tom1l1, Kcnip4, Ankrd44, Zfp551, Cdh19, Macir, Necab1, Hey1, Tbc1d8b, Zfp516, Uhmk1, Zmym3, Slc4a7, Diaph2, Tmem128, Zfp709, Dppa4, Rnf139, Gm3604,
Nt5dc3, Esr1, Pdik1l, Slc2a10, Hspa1b, Satl1, Lrriq1, Tanc2, Rnf19a, Igf2bp3, Kras, Cachd1, Npc1, Ubxn2a, Rabepk, Zfp72, Rpl10-ps3, Pnpt1, Gm21759, Frzb, Cdkl5, Shroom2, Sec24d, Zfp566, Fbxw18,
Slc7a1, Smurf2, Ddi2, Sugt1, Shroom4, Ikbip, Pde3a, Zfp984, Gm10297, Gtpbp10, Setmar, Fam53c, Lhfpl2, Zfp956, Arhgap18, Zfp597, Xpr1, Kcnb2, Kynu, Nefh, S1pr2, Zbtb34, Rif1, Suz12, Trip12,
Ampd3, Taf4, Zfp664, Trp53inp1, Tuba1a, Sh3d19, Wrn, Ahsa2, Dtwd1, Ddx46, Adipor2, Fzd7, Kbtbd3, Cd36, Gm8828, Grip1, Slc31a2, Cyp2c53-ps, Zfp989, Cct4, Wdfy1, Zfp534, Slco1a6, Rock1, Rel,
BC051019, Sgip1, Zfp661, Bicd2, Tcl1b2, Tfap2c, Gm9892, Sec23b, Zbtb46, Gm14288, Tmem47, Gm15443, Ddx47, Dhrs3, Gtpbp4, Mga, Socs5, Gm10033, Mtss1, Hif1a, Runx1t1, Ccdc50, Ocrl, Gm6136, Fbxl8,
Faxc, Nus1, Zfp960, Pgap1, Skp2, Lsm11, Nopchap1, Gm15446, Plekha1, Gpr107, Arid2, Sdcbp, Xlr5c, Mfsd6, Tbc1d30, Tjp1, Galnt12, Zc2hc1a, Hey2, Jmjd1c, Tnc, Ctnnb1, Morc1, Inpp5b, Epc2,
Thoc2, Hnrnpa3, Zfp667, Dsg1a, Arl1, Fbxo11, Hmgb2, Slc38a6, Bmpr1a, Wdr31, Polk, Top2b, Kdm7a, Sult2a4, Stag2, Nrip1, Nfe2l2, Prr23a3, Fam199x, Polr3k, Med13, Gnai1, Fbxo40, Abat, Hycc2,
Zfp109, Mgat1, Zcchc14, Khdc1b, Ppp4r2, Lratd1, Emb, Ano6, Dstyk, Naprt, Xlr5b, Ctnnd1, Dppa3-ps, Dpp10, Gm6166, Ptprg, Nr2c1, Gm12258, Pibf1, Aph1b, Cep70, Rnf135, Tmem178b, Sat1, Srgn

Down-regulated or lower (250):
1600029O15Rik, 3110021N24RIK, Dcc, Acap3, Acvrl1, Adam15, Aldh1a3, Aldoart2, Aloxe3, Alpk2, Alyreffm5, Ankrd66, Antxr1, Apol7b, Arhgap8, Arhgef40, Asgr2, Atp6v1e1, AW822252, Bdh1, Bola1, Bpifa6, Btg2, C1qb, C1s2,
C730034F03Rik, Calml4, Camk1g, Capn12, Capn9, Cbfa2t3, Ccdc201, Cd7, Cfap46, Cgref1, Chga, Chit1, Cimip1, Clca3a1, Clps, Cnpy2, Cntnap5a, Colgalt2, Copz2, Crip2, Csmd2, Csrp2, Cst3, Ctsz, Cyba,
Dbx2, Dcdc2c, Dctn6, Dgat2, Dhrs2, Dhrs7l, Hrh2, Dtnb, DUSP13, Dyrk3, Dyrk4, Efna1, Eif1ad13, Eif1ad15, Eif1ad8, Eif4a3l1, Ephb1, Ercc4, Exosc5, F11r, Fabp5, Fam110a, Fam47e, Fscn1, Fshr,
Fxyd6, Fyb1, Gal3st2b, Galnt2, Gcat, Gli2, Glis1, Glul, Gm10476, Gm10653, Gm11914, Gm12226, Gm12790, Gm15066, Gm15515, Gm17026, GM20503, GM20678, Gm20768, Gm4617, Gm4922, Gm5218, Gm5266, Gm5401, Gm5620,
Gm6176, Gm7281, Gm8104, Gm8674, Gm8741, Gm9611, Gng3, Gpha2, Gpr50, Gpr55, Grk3, Grxcr2, Gstt3, Gulo, H2-Eb1, H2-T23, H2-T24, H2-T7, H2ac18, Hemk1, Hes1, Hes7, Hmgn3, Iqcf1, Itgb2,
Itgb2l, Kbtbd11, Kcnj15, Kcnn3, Kera, Kiss1r, Klhl6, Klk5, Krt32, Krt35, Krt71, Krt73, Krt75, Krt8, Krt88, Krtap4-13, Krtap4-6, Lama1, Lbx2, Lect2, Lhfpl4, Limch1, Lmx1a, Loxhd1, Ly6a,
Ly6c1, Ly6e, Lztr1, Maff, Map4, Mplkipl1, Mrap, Mrpl23, Msantd5f9, Mst1, Muc20, Myh4, Myo1a, Myo7b, Ndufa12-ps, Nfatc1, Nmnat1, Nr2c2ap, Ntrk2, Nup188, Oaf, Obox4-ps27, Paqr5, Pax5, Pcgf2,
Pdlim3, Pdlim4, Peli2, Phf11a, Pip5kl1, Plac1, Plppr3, Pmaip1, Pramel17, Pramel40, Pramel41, Pramel5, Pramel53, Prkn, Ptcra, Rab43, Rasip1, Rasl11b, Rbm38, Rep15, Rnase1, Rnd1, Rnf138rt1, Robo3, RP23-63I1.6,
RP24-351P7.8, Rpl36a-ps2, Rps9, Rsph9, Rtbdn, Ryr1, Scd3, Scn11a, Scube1, Serpinb1a, Serpinb6c, Sf3b5, Sh3bgr, Siglec1, Six1, Slamf9, Slc14a2, Slc5a5, Smarcd3, Sp140l1, Spata31e4, Srpk3, Sulf1, Tango2, TCTE3,
Tie1, Tmem176b, Tmem69, Tmem80, Trim47, Try5, Tsen2, Ttll1, Ubl7, Uchl5, Unc13d, Uqcr10, Usp17la, Usp17lb, Usp17lc, Usp17le, Vamp5, Vldlr, Vmn1r-ps128, Vmn2r-ps61, Xaf1, Zmynd10, Zscan4c, Zscan4d, Zscan4f

Set: Stella Excessive Novo Oogenesis GSE78149 11
Study: GSE78149
